Insoluble Proteins Decreased In Cortex Of 5 Wk R6/2 Mice Vs WT PMID29166617
Mus musculus, Enrichr library HDSigDB Mouse 2021

Study: PMID:29166617
Set type: gene signatures collected for Huntington's disease research
Resource: https://www.hdinhd.org/

Genes (17):
Atp6v1c1, Atp6v1c2, Chd4, Hsd17b12, Lamc1, Lmnb1, Mtcl2, Ppp4r4, Ptms, Rasal1, Rps13, Sec62, Spats2l, Sptb, Syt2, Trim2, Vps4a
